Set: Lactobacillus paracasei (BL23)_human_colonic intestinal explant tissue_GDS4548_microbe:199
Species: Homo sapiens
Database: Enrichr library Microbe Perturbations from GEO
Study: GDS4548
Set type: genes differentially expressed after infection
Resource: http://www.ncbi.nlm.nih.gov/geo/

Up-regulated or higher (284):
ACTA2 ACTG2 ADAM29 ADAMDEC1 ADAMTS9-AS2 ADD3 ADH1C AKR1B10 AKR1C3 ALDH2 ALDH9A1 ALPP ANKRD7 AQP8 ARL6IP5 ARMH4 ATP1B1 ATP5F1E ATP5IF1 ATP5MC1 ATP5ME ATP5MJ ATP5MK ATP5PF ATP5PO
BAG3 BASP1 BEX3 BTF3 C11orf71 C15orf32 C15orf62 CA4 CACYBP CAPN12 CCDC74B CCN1 CCN2 CD99 CDC25A CDH17 CDIPT CEACAM7 CHGA CISD3 CKS2 CLDN17 CLRN3 COL6A3 COLCA1
COX5A COX6B1 COX7A2 COX7C COX8A COXFA4 COXFA4L3 CSNK2B CSRP1 CUTA CXCL14 CYAT1 DBPHT2 DMBT1 DNAJB1 DUSP2 DYNLL1 EDF1 EEF1A1P9 ELOA3P FABP1 FAM3D FCGBP FDFT1 FOXF1
FSCB FTL FXYD3 GABARAP GADD45B GADD45G GGCT GMNN GPR15LG GSX1 GUCA2A GUCA2B H4C3 HEBP1 HLA-DPA1 HLA-DRA HLA-DRB1 HLA-DRB5 HMGB1 HMGN1 HMGN3 HNRNPH1 HOXA5 HSD11B2 HSP90AA1
HSPA1A HSPA1B HSPA6 HSPA8 HSPH1 ID2 ID2B ID3 IER5 IFITM2 IFITM3 IGHA2 IGHG2 IGLL3P IGLV2-11 IGLV2-23 IL4 IRF2BPL ISCU ITM2B KCTD17 KLHL35 KRT20 KRT5 L1CAM
LASP1 LBR LDHB LINC00929 LINC01118 LOC100287349 LOC100287927 LOC100289312 LOC100505928 LOC100506122 LOC101929241 LOC101929897 LOC652276 LOC652493 LRRC19 LYPD8 LYZ MALAT1 MEIOB MEP1A MICOS10 MIF MIR1244-3 MIR663AHG MKNK2
MMP12 MPC2 MRPS33 MS4A12 MSMO1 MT-CO1 MT-CO3 MT-ND4 MT1E MT1F MT1H MT1HL1 MT2A MXRA5 MYL12A MYLIP MYO5C MZT2A NAA38 NBPF14 NBPF15 NBPF9 NDUFA1 NDUFAB1 NDUFB1
NDUFB2 NDUFB3 NDUFB6 NDUFB9 NDUFS5 NDUFS6 NPIPB5 NRAP NRARP OPHN1 P2RY14 PACRG PARK7 PCK1 PDLIM1 PHF13 PIKFYVE PLAT PPDPF PRDX5 PTMA PTMAP5 RAG2 RASD1 RGS1
RGS2 RHCG RNASEK RNF122 RNF128 RPL13AP6 RPL22 RPL27 RPL28 RPL29 RPL35 RPL36 RPL38 RPL39 RPL41 RPL5 RPL6 RPL7A RPS11 RPS13 RPS16P5 RPS19 RPS25 RPS26 RPS27
RPS29 RPS5 SCP2 SELENBP1 SELENOP SELENOW SLC12A2 SLC20A1 SLC26A2 SLC26A3 SLC40A1 SNHG5 SNHG6 SNORD116@ SNRPD2 SNRPG SPARC SPCS1 SRP14 SSR4 STARD7 STRAP SYNPO2 TAF1D TBCA
TERF2IP THAP9-AS1 TMA7 TMEM176A TMEM258 TMOD4 TMSB10 TMSB4X TNR TOB1 TOMM7 TP53INP2 TRHR TRPC5 TST TSTD1 TUBA1A TUSC8 UBE2U UBL5 UFC1 UGT2B17 UQCR10 UQCR11 UQCRB
UQCRH UQCRQ VPS9D1-AS1 WASH7P YWHAG ZC3H12A ZFAND2A ZNF890P ZSCAN1

Down-regulated or lower (316):
AARS1, ACSL5, ACTG1, ACTR3, ADORA2A-AS1, ADRA1B, AGO2, ALOX12P2, ANKRD22, ANXA1, ANXA2, ANXA2P2, ANXA3, ANXA5, APOLD1, ARF4, ARFGAP3, ARL5B, ARL6IP1, ARL8B, ASS1, ATP13A3, BACH1, BATF2, BCORP1,
BDKRB1, BIRC2, BIRC3, BMPR1B, BNIP3, BNIP3L, BZW1, C17orf58, C1RL-AS1, C20orf202, CA2, CAP1, CAPN2, CAPN8, CASP5, CCL2, CCT8, CD55, CD59, CD93, CEACAM1, CEBPG, CFAP92, CHD1, CLCA1,
CLIC1, CLVS2, CMPK2, CREM, CSRNP1, CTSL, CX3CL1, CXCL1, CXCL10, CXCL11, CXCL2, CXCL3, CXCL8, CXCL9, DCLRE1A, DDIT4, DDX21, DGCR7, DHRS9, DHX15, DNAJA1, DNAJB11, DNAJB9, DPM1, DSP,
DTX3L, DUOX2, DUSP5, DYNLT3, EFNA1, EIF1, EIF2S2, EIF3I, EIF4A1, EIF4A3, EIF5, EMP1, ENO1, ERO1A, ERRFI1, ERVV-1, F12, F3, FEM1C, FHL2, FLNB, FOS, FRMPD4, GARS1, GATAD1,
GBE1, GBP1, GBP2, GBP3, GCH1, GLRA2, GNL3, GPR171, GPR52, GPRC5A, GRAMD2B, GRM7, GTF2B, GZMB, H3-3B, HERPUD1, HIF1A, HK1, HK2, HLA-A, HLA-B, HLA-C, HLA-E, HLA-F, HNRNPA1L2,
HNRNPA1P10, HNRNPL, HSP90B1, HSPA5, IARS1, IDO1, IFIT2, IFIT3, IFNG, IFNGR2, IGFBP3, IL13RA2, IL1R2, IL27, IL6, IL7R, INHBA, IRF1, ISG20, ITGA2, ITLN1, JCHAIN, KARS1, KDM7A, KLF11,
KRT18, KYNU, LAMB3, LAMC2, LAP3, LDHA, LIF, LINC01504, LITAF, LMOD3, LOC100288985, LOC100289049, LOC101927746, LOC399900, MANF, MAP2K1, MAPK6, MCL1, MCUB, MGAT4EP, MIPOL1, MIR155HG, MIR22HG, MIS12, MLKL,
MMADHC, MMP1, MMP10, MMP14, MMP3, MORC3, MRFAP1, MTHFD2, MUC13, MUC2, MYC, NABP1, NAMPT, NCOA7, NDRG1, NET1, NFIL3, NFKB1, NFKBIZ, NHEG1, NLRC5, NOS2, NOTCH4, NR4A2, NT5C3A,
ODC1, OSTC, PARP14, PARP4, PDIA6, PFKFB3, PGAM1, PGK1, PIGA, PIGG, PITPNB, PLAU, PLAUR, PLEK2, PLIN2, PLPP3, PLSCR1, PMAIP1, PNP, PNRC2, PPA1, PRDX1, PRNP, PSMA6, PSMB9,
PSMC6, PTGS2, RAB5A, RAI14, RAN, RAP1B, RBM4, RCAN1, REDIC1, RIPK2, RND1, RND3, RPLP0, RSAD2, S100A16, SACS-AS1, SAMD4B, SDCBP, SDCBP2, SELE, SELENOK, SELENOS, SEMA4B, SERPINB1, SERTAD1,
SGK1, SHISA9, SLC25A3, SLC2A1, SLC3A2, SLC4A8, SLC6A14, SLC7A11, SLC7A5, SLC8A3, SMDT1, SNHG7, SNX9, SOD2, SOWAHC, SPCS2P4, SPINK1, SPRR2G, SQOR, SRP19, SSR2, STAT1, STC1, STX18-AS1, TAP1,
TBK1, TIFA, TM4SF1, TMBIM1, TMED7, TMEM41B, TMEM9B, TMPRSS2, TNFAIP3, TNFAIP8, TNFRSF21, TNNI1, TP53BP2, TRIB1, TRIB3, TRIM15, TRIM22, TRIM25, TTC39C, TUBA1B, TUBA1C, TUBB6, TVP23B, TXNRD1, UBD,
UGDH, USP53, UTS2R, VCAM1, VDAC2, VESTAR, WARS1, WDR45B, XCL2, XDH, XPOT, ZG16, ZNF264, ZNF267, ZNF443, ZNF835
